Organism: Homo sapiens
Source: Enrichr library L1000 Kinase and GPCR Perturbations
Set type: genes differentially expressed after knockdown, knockout, mutation or overexpression of the named gene
Resource: https://clue.io/

Up-regulated or higher (300):
ASMT, PBOV1, PRMT8, CZIB, RGS3, VPS50, BEX1, GPR22, CFAP44, PPFIA3, TEX12, ANGEL1, SIK2, BBC3, ZBP1, OR3A1, RPL37, HNRNPA3P1, TRMT44, COLQ, FUT3, ZKSCAN5, FAM224A, PRO2964, LOC100130331,
DLD, KLHL12, CACNA1E, CDY1, CEACAM7, PDE12, ATP1B4, MBTD1, PLA2R1, CLCA3P, SPATA1, AMELX, RNF220, RPL7, LCOR, PCDHA2, B3GALT5, SLC9A5, IL17A, DOK2, BRINP2, THAP9, ZNF214, GRIP1, C19orf73,
LINC00588, LRRTM4, CRACDL, GLRA3, GNB1L, ZNF355P, BCL2, B3GALT1, MUSK, SLC4A10, SPRY4, NPY2R, RS1, CFAP68, PFDN4, SLC25A31, TBR1, TRAPPC2L, TRIM46, SCN1B, ZXDB, CFAP43, KRT35, HMHB1, GPATCH2L,
WNT3, BTF3P11, KL, MAGIX, BTN2A1, FAM13C, DYRK1A, PPARD, TNFSF18, GCM2, ACIN1, DMC1, TNR, DLG5, ITSN1, ST8SIA5, ANKRD36BP2, TAS2R9, RIPK1, SUMO4, HRH4, NAG18, ISOC1, SETBP1, NXPH4,
TRPC5, CACNA2D1, OR10H1, ST7, RBMY2FP, ATN1, ART3, NACA2, ADAM3A, WTAP, PPARA, BPESC1, ST3GAL5, EIF1AX, IMPG1, HOXC8, RFPL1, KIF24, DNAI1, RTEL1, LOC157562, KRTAP4-7, NXF2, AFDN, PHF3,
ZNF362, NPHP1, ZBTB7A, KRT19P2, EXOSC1, ZNF81, FER1L4, AP4E1, SAA3P, MYCT1, CCDC57, EFNA5, TP53I11, LGALS9, RGS6, IL12B, ZFP2, ZNF780B, PCDH11X, GDPD5, MAPK11, H4C2, DNAH9, MROH9, RNF2,
RBM26, SPICE1, PDE6C, PPIAL4A, H2BC21, AGBL3, RBMXL2, CYSLTR1, FRAT2, KCNA5, ADGB, INTS3, TRIM23, NPRL3, SPO11, DLST, RAB9BP1, ACOX3, CBLB, H2BC11, STAT6, PFN1, EPHA5, ZBTB33, ZNF674,
ORC4, SLC7A10, MORC1, LRRN2, MGC13053, STAMBPL1, ARHGAP28, GGA1, ZNF480, NRIP2, SLITRK3, PIK3R4, PAPOLB, POU1F1, FZD9, SMIM2, GNGT1, SCN11A, BMAL2, HEXA-AS1, PARD6B, USH2A, HES2, FAM193B, C5AR2,
RARS2, OR7E87P, MAU2, VHL, ELOA2, MTMR7, CCDC144A, ACE, H3C8, IMPG2, VPS39, LOC257152, LOC399904, IGHMBP2, GRM7, MYF5, GNAT1, PCDHGA11, SLC2A11, N4BP3, CYRIB, HUNK, POU4F3, NEUROG1, TBX1,
SULT1E1, KCNH6, BMP7, GPR63, HUWE1, CHRNB4, ZNF471, LOC100505960, MTNR1A, S1PR5, FBXW11, MCF2L2, AKAP6, CDK17, LAMB4, ATXN7L3B, PITX3, TAS2R8, IGH, KNL1, RAP1A, DOC2A, SRC, TXNL4B, TNKS,
FN3K, TBX6, SMARCA1, GJA4, IFNA5, HYAL4, PKD2L2, OR2J2, TTYH1, IFNA2, DDR1-DT, ZSCAN12, IKZF2, LOC100127886, WDR73, IFNA16, RPA4, PAPOLG, SCN2B, TEF, SYCE1L, LILRB2, ADAMTS13, MLNR, LGR5,
CRYBA2, KCNV2, FLJ11292, CHRNB3, ZNF80, TNNI3K, FAT2, TLL1, PLCH1, TAX1BP1, GTPBP10, ETFB, FSTL4, L3MBTL1, IFT70A, LOC1720, SYT2, CFAP46, HCN4, OR7C1, WWP2, DRD3, COL19A1, PTGS2, HCRTR1

Down-regulated or lower (300):
ADAMTS2, ADISSP, AGFG2, ALKBH1, ALPP, AP2S1, AQP6, ARMC7, ASIC4, ATP8B2, ATXN7L1, B4GALT3, BACH2, BCAP29, BCAT1, BCKDHB, BCL9, BICRAL, BLTP1, BORCS6, C2CD5, C6orf120, CALCB, CAMK2N1, CBR1,
CCDC134, CCDC85B, CCDC9, CCR6, CD28, CD300C, CDC14A, CDC7, CERT1, CETP, CFAP410, CHRNB2, CHST10, CHST11, CLCN1, CLN6, CLPP, CLTB, COMMD4, COMMD9, COX7B, CPN1, CROCCP2, CRTC1, CRYBB2,
CRYGB, CRYGC, CTNS, CTSD, DDX19A, DDX47, DELE1, DHRS12, DICER1, DPF1, DRD4, E2F1, E2F6, EEF1A1, EGLN1, EIF5A, ELOVL5, ENTREP3, EPHA1, ERCC2, ERP44, EVL, EXOSC7, EXTL3, FAM66D,
FAM76A, FASTKD3, FCHSD2, FCN2, FGF16, FGF6, FMO1, FOXB1, FPR1, GCGR, GINS3, GLG1, GMEB1, GPN1, GPR143, GUCA1B, H1-5, HDHD3, HFE, HNF1A, HS3ST3B1, HSD17B14, HSPA12A, HSPH1, HTR1D,
HTR5A, IL17RC, IL1RN, INCENP, INPP5J, INPPL1, INTS12, INTS15, IQSEC3, ITPK1, JAK3, KAT8, KCNAB2, KCNC2, KCNE1, KCNH4, KDELR2, KDELR3, KHK, KIF18A, KIF1C, KRT18, KRT84, KSR1, LCAT,
LDHC, LEPROTL1, LGALS13, LIG1, LIM2, LIMD1, LMTK2, LMX1B, LOC440792, LRCH4, MAN1A2, MAP1LC3C, MAP2K2, MARS1, MBL2, MCM3, MCMBP, MDH2, MED13L, MGAT5, MIR622, MOS, MPL, MT1X, MT2A,
MTHFR, MTMR4, MTNR1B, MYO19, MYT1, NAA80, NAAA, NAGLU, NCR1, NECTIN1, NKX6-1, NME1, NOL4, NUDT13, NUP188, NUP37, OGG1, ONECUT2, OSM, OXA1L, PAGR1, PART1, PCDHB11, PCMT1, PCNA,
PDE6G, PES1, PFKFB4, PGAP2, PHLDB1, PIDD1, PKD2L1, PLA1A, PLCB2, PLEKHM2, PLSCR3, POLB, POLR1E, POLR2C, POLR3B, POMGNT1, POMT1, PPM1B, PRDM8, PRKAB1, PROS1, PRPF38B, PSMB5, PSPN, PTPN3,
PTPRS, PUS7L, RABGAP1L, RABIF, RAD51D, RASSF7, RBBP9, RBP1, RECQL4, RENBP, REXO4, RITA1, RMDN3, RNF138, RNFT1, ROBO4, RPL13A, RPL15, RPL19, RPL30, RPL31, RPLP0, RPS12, RPS27, RPS28,
RPS29, RPS6, RPS6KA4, RPSA, RRP1, RSU1, SC5D, SCAPER, SCLY, SDF2L1, SDHB, SERPINB9, SGCD, SGK2, SIX3, SLC16A7, SLC1A1, SLC22A6, SLC27A5, SLC37A4, SLC38A12, SLC61A1, SLC66A1, SLC6A13, SLCO1B3,
SMPD1, SMYD5, SNRNP25, SOS2, SPAG7, SPHK2, SRSF10, ST20, ST3GAL4, SYNGR3, SZRD1, TCN2, TCTN3, TDRD3, TEX13B, THAP1, THAP11, TMEM238L, TNFRSF21, TOLLIP, TOP3A, TOR1A, TPSG1, TRAP1, TRIB3,
TRIM5, TSPYL1, TTC31, TYMS, TYW1, TYW2, UBE2D4, UBE4B, UNC5C, USP19, VCX2, VPS26C, VSTM4, VWA7, XPOT, YIF1B, ZBTB14, ZC3H13, ZDHHC3, ZFYVE26, ZNF106, ZNF174, ZNF473, ZNF544, ZNRF4

Set: MTOR knockdown 96h HEPG2
